Norepinephrine (hydrochloride)_RPMI-7951
Homo sapiens, Harmonizome dataset Tahoe Therapeutics Tahoe 100M Perturbation Atlas

Norepinephrine (hydrochloride) perturbation in RPMI-7951 cell line (Tahoe Therapeutics)

Set type: drug perturbation
Association: gene-drug perturbation associations by differential expression of gene following drug perturbation
Measurement: gene expression by RNA-seq

Increased expression (100):
HDAC9, SERPINE1, PLOD2, HNRNPA2B1, SMAD3, MAP4K4, CD44, GBE1, LDHA, RUNX1, DCBLD2, ABL2, NAV2, ZBTB38, VIM, DST, AKAP12, FAT1, PABPC1, NFATC2, CXCL8, HLA-B, DSCAM, PARP14, B2M,
FNIP1, SPTBN1, CLIC4, GLS2, HSP90AB1, INHBA, ECE1, EXT1, WWTR1, USP9X, AHNAK, HIVEP3, IL1B, DYNC1H1, LOC102724023, HLA-A, USP34, EIF4G2, FHIT, SQSTM1, SYNE1, PLCB1, ASAP1, JUN, HSPD1,
ROBO1, P4HA1, FBXO32, IQCJ-SCHIP1, RERE, AFDN, PICALM, IER3, RBM39, ANGPTL4, PPP1R15A, NFAT5, NRIP1, MYOF, BRD2, PRRC2C, SNAPC1, IMMP2L, NAMPT, OSBPL3, PRKDC, IL6ST, SAMD4A, IGF2R, ESYT2,
KIAA1217, LTBP1, PLAT, RAB7A, SP100, ANXA2, ALCAM, SH3PXD2B, IFIH1, SMYD3, OGT, SON, MACF1, TEAD1, PGK1, HSP90AA1, NIPBL, HSPA9, SVIL, HIVEP2, MCL1, WWOX, XPO1, FRMD5, YBX1

Decreased expression (100):
COL6A1, SPARC, PDIA3, HSPA5, FN1, MT2A, TMSB10, GAPDH, EML5, NDRG1, ITGB1, COL1A2, AGAP1, MMP14, PKM, GOLGA4, MMP12, PDE4D, FAM20C, COL6A2, HSP90B1, ITGA1, POTEF, MMP2, CEMIP,
TMEM178B, ZEB1, PAG1, LPAR1, P4HB, VEGFA, RPS21, LPCAT2, FTL, ITCH, C1R, S100A6, PLOD1, FBN1, AGRN, FNDC3B, SETD5, ERO1A, COL5A2, DSTN, KLF13, DPYSL2, TAOK1, PITPNC1, FAM162A,
LCORL, DNHD1, TFPI2, WASF2, LGALS3BP, TTYH3, RPL23, WNT5A, P4HA2, GOLGA3, RPL34, TUBB6, SERF2, LOC112694756, AEBP1, MSN, LOXL2, EHD2, HNRNPU, FBXW7, SLC24A3, DNAJB11, SNAP25, ZMYM2, ASPH,
RPS6, PFN1, TWIST2, RBPMS, ADNP, MAGI2, KCNMA1, VIRMA, PTGFR, RRBP1, GNAS, SNX14, ARF4, ZNF292, SEC61G, PDLIM5, CDH13, RPLP1, KCNMB3, ERC1, RAB6A, RAI14, RPL36, QRICH1, TMEM158
